Gene list: CPC006 HT29 6H-ski ii-40.0
Species: Homo sapiens
Database: Enrichr library LINCS L1000 Chem Pert
Set type: genes differentially expressed after treatment with a drug or compound
Resource: https://clue.io/

Up-regulated or higher (24):
- ADH5 (alcohol dehydrogenase 5 (class III), chi polypeptide)
- AMDHD2 (amidohydrolase domain containing 2)
- BCL7A (BAF chromatin remodeling complex subunit BCL7A)
- C1orf56 (chromosome 1 open reading frame 56)
- C5 (complement C5)
- CCDC144A (coiled-coil domain containing 144A)
- CCL25 (C-C motif chemokine ligand 25)
- CHST5 (carbohydrate sulfotransferase 5)
- CNTN1 (contactin 1)
- CRTAP (cartilage associated protein)
- EPN2 (epsin 2)
- ETV5 (ETS variant transcription factor 5)
- FRS3 (fibroblast growth factor receptor substrate 3)
- GDI2 (GDP dissociation inhibitor 2)
- GID8 (GID complex subunit 8 homolog)
- MBNL1 (muscleblind like splicing regulator 1)
- MCOLN1 (mucolipin TRP cation channel 1)
- MNAT1 (MNAT1 component of CDK activating kinase)
- PHGDH (phosphoglycerate dehydrogenase)
- PLS1 (plastin 1)
- PRKAG2 (protein kinase AMP-activated non-catalytic subunit gamma 2)
- REX1BD (required for excision 1-B domain containing)
- VCAN (versican)
- ZNRF4 (zinc and ring finger 4)

Down-regulated or lower (2):
- AURKA (aurora kinase A)
- CCDC33 (coiled-coil domain containing 33)
